# CPC014 SKB 24H-gr-103-10.0

Organism: Homo sapiens
Source: Enrichr library LINCS L1000 Chem Pert
Set type: genes differentially expressed after treatment with a drug or compound
Resource: https://clue.io/

Up-regulated or higher (65):
- ABCA5 (ATP binding cassette subfamily A member 5)
- ALDOB (aldolase, fructose-bisphosphate B)
- AQP1 (aquaporin 1 (Colton blood group))
- ATG4B (autophagy related 4B cysteine peptidase)
- B4GALT4 (beta-1,4-galactosyltransferase 4)
- BBX (BBX high mobility group box domain containing)
- BSPRY (B-box and SPRY domain containing)
- C11ORF48
- C5 (complement C5)
- CARMIL1 (capping protein regulator and myosin 1 linker 1)
- CCL25 (C-C motif chemokine ligand 25)
- CCND1 (cyclin D1)
- CCNE2 (cyclin E2)
- CDHR1 (cadherin related family member 1)
- CEACAM7 (CEA cell adhesion molecule 7)
- CENPC (centromere protein C)
- CHD1L (chromodomain helicase DNA binding protein 1 like)
- CHEK1 (checkpoint kinase 1)
- CHMP1B (charged multivesicular body protein 1B)
- CNPY2 (canopy FGF signaling regulator 2)
- CNTN1 (contactin 1)
- DDX4 (DEAD-box helicase 4)
- DICER1 (dicer 1, ribonuclease III)
- DSCR4 (Down syndrome critical region 4)
- DTL (denticleless E3 ubiquitin protein ligase adapter)
- DVL1 (dishevelled segment polarity protein 1)
- DYNC1LI1 (dynein cytoplasmic 1 light intermediate chain 1)
- EML3 (EMAP like 3)
- EOLA1 (endothelium and lymphocyte associated ASCH domain 1)
- EPB41L3 (erythrocyte membrane protein band 4.1 like 3)
- EPN2 (epsin 2)
- ERAP1 (endoplasmic reticulum aminopeptidase 1)
- ERLIN1 (ER lipid raft associated 1)
- FRS3 (fibroblast growth factor receptor substrate 3)
- FUT8 (fucosyltransferase 8)
- GINS4 (GINS complex subunit 4)
- GLRX3 (glutaredoxin 3)
- GLUL (glutamate-ammonia ligase)
- H2BC12 (H2B clustered histone 12)
- HFE (homeostatic iron regulator)
- HSP90B1 (heat shock protein 90 beta family member 1)
- HSPH1 (heat shock protein family H (Hsp110) member 1)
- IFNA2 (interferon alpha 2)
- IGHM (immunoglobulin heavy constant mu)
- KCNJ12 (potassium inwardly rectifying channel subfamily J member 12)
- KLHL21 (kelch like family member 21)
- MCOLN1 (mucolipin TRP cation channel 1)
- MELK (maternal embryonic leucine zipper kinase)
- NFE2L2 (NFE2 like bZIP transcription factor 2)
- NREP (neuronal regeneration related protein)
- PKP3 (plakophilin 3)
- PRB1 (proline rich protein BstNI subfamily 1)
- PTK2B (protein tyrosine kinase 2 beta)
- PVRIG (PVR related immunoglobulin domain containing)
- RALGDS (ral guanine nucleotide dissociation stimulator)
- SH3BP5 (SH3 domain binding protein 5)
- SPACA9 (sperm acrosome associated 9)
- SYK (spleen associated tyrosine kinase)
- SYNGR3 (synaptogyrin 3)
- TACC2 (transforming acidic coiled-coil containing protein 2)
- TMEM258 (transmembrane protein 258)
- TPM1 (tropomyosin 1)
- UBE3B (ubiquitin protein ligase E3B)
- UBQLN2 (ubiquilin 2)
- ZNF586 (zinc finger protein 586)

Down-regulated or lower (91):
ZNF821, PPP1CA, HBB, ATP6V0A1, ABCC8, P2RY14, CRYZ, CALHM2, POP4, NR4A3, PECR, CPNE6, RBCK1, CHRNG, LILRB2, HNRNPD, COMT, KIFBP, ECPAS, COPS8, CCL8, CCDC40, ADO, CMA1, TCF3,
ATP6V1G1, BLCAP, PTBP2, RAD51B, H2BC5, NPY4R, CDC14B, ANK2, ATG4A, NRXN2, TEAD3, IFT122, EIF5A, NRTN, CCDC81, LSM12, ELOC, ISG20, DNAJC9, CD7, CLN5, CPSF7, COIL, SHC1, AGGF1,
ABCC6, CNOT3, IFNA14, ATG3, EBP, CLEC7A, ITGBL1, CACNB1, ASB8, FOXM1, CDC45, AKAP8L, FH, MAPKAPK5, IDH3A, CDK10, PRDM5, DSG2, LGR4, GALNT10, ARHGAP33, APOA1, WSB1, CLN3, P2RY2,
CCL17, CBFA2T2, DRD1, OXSM, CNOT8, NAXD, ETAA1, FGFR1, NOX1, ABI2, KIAA0319L, NCKAP1, PANK4, IL22RA1, AK2, IFRD2
